Organism: Mus musculus
Source: Enrichr library Gene Perturbations from GEO
Set type: genes differentially expressed after knockdown, knockout, mutation or overexpression of the named gene
Resource: http://www.ncbi.nlm.nih.gov/geo/

Up-regulated or higher (290):
Uba1, C1qbp, Ctsc, Impdh2, D17H6S56E-5, Tspan3, Ruvbl2, Actg1, Hnrnpf, Rpl14-ps1, Hint1, Nars1, Eef1g, Rnaset2a, Psma7, Psmb7, Rpl22l1, Cxcl9, Nop56, Cela3b, Tmem123, Ywhaq, BC017643, Tmsb4x, Tnfrsf13b,
Tsc22d3, Zbtb18, Cd83, Calm1, Ppbp, Ptprc, Pabpn1, Adh5, Ybx3, Npm1, C2, Ubd, Sumo2, Cdc42, Gdi2, Gars1, Tnfaip2, Gimap1, Gapdh, Icam2, Cct7, Rcsd1, H2-Q7, Gm10269, Mlf2,
Cacnb3, Cd72, Eif3i, Rnase1, Rps24, Clta, H2-D1, Cpa1, Pou2af1, Pfn1, Dmbt1, B2m, Mif, Gimap4, Actb, Serpina3g, Ctss, Hsph1, Tpt1, Sod2, Gm16409, Sting1, Pnliprp1, Gm12191, LOC100503721,
Nme2, Limd2, Rps2, Prkar1a, Oas1a, Adcy7, H3f3a, Wdr1, Copa, Eif3d, Ffar2, Morf4l1-ps1, Npc2, Gm6756, Hmgn1, Hmgn2-ps1, Csnk2b, Sycn, Serp1, Ms4a4c, Atf4, Rpl9, Anp32b, Rpl6, Hspe1,
Rpl37rt, Zfp526, Fkbp4, Ddx17, Vdac3, Rrs1, Rac2, Atp5f1b, Ngp, Ctsz, Gpx3, Gm3150, Hck, Psmb9, Ly6d, Rps15a, Il2rg, Mdh2, Cnn2, Psme1, Icam1, Gm5805, Wasf2, Ctnnb1, Gzma,
Cct6a, Set, Cept1, Irf7, Ccl5, Ly6a, S100a8, Rpl22, Psat1, Eif4a1, Dynll1, Fermt3, Gm13430, Tm9sf2, Ifi30, S100a9, Syk, Nono, Cxcr5, Atp5f1a, Arpc5, Cpa2, Rpl4, Inpp5b, Rack1,
Hnrnpd, Neat1, Ywhab, Acod1, Prss3b, Ppp1cc, Cd40, Rplp0, Serping1, Cd79b, Cd38, H2-DMb2, Ran, Hnrnpc, Scd1, Rpl10a, Clu, C3, Irgm2, Ncf1, Slc25a5, Chchd2, Sars1, Rpl23a, Igtp,
Srm, Sptssa, Lyz2, Myo1g, Gm16374, Akr1a1, Hbb-b1, Acp5, Igkj1, Gm10268, Dtx1, Cpb1, Gm8096, Ifi27l2a, Rac1, Psmc4, Rps6-ps4, Psme2, Eif3c, Mthfd2, Itgb2, Cxcl13, Gp2, Rpl39, Rps29,
Rps25, Akna, Mcl1, Cox5a, Saa3, Gm19579, Ltb, Prmt1, Hsp90ab1, Pcbp1, Nadk, Mob1a, Ctrl, Rpl3, Eno1b, Gm6788, Shmt2, Tnfrsf13c, Sash3, Ppp1ca, Hba-a2, Ddx39b, Gm20559, H2-T23, H2-M3,
Tcra, Il4i1b, Hnrnpa2b1, Ahsa1, Nutf2, Irf1, Prss2, Eef1b2, Tgtp1, Ms4a1, Srsf1, Eef1a1, Slc40a1, Rps12, Rsrp1, Pabpc1, Ifitm1, Ccni, Cyba, Lyz1, Fscn1, Lcp1, Iars1, Rps28, Phgdh,
Ly6c1, Slc3a2, Btg1, Fbl, Adgre5, Cct2, Pkm, Ehd1, Cyrib, Rplp2, LOC100044627, Actr3, Prkcd, Zg16, Hspa8, Gns, Ptpn6, Rps21, Rpl10, Spib, Cr2, Rpl17-ps9, Fkbp5, Lcn2, Aars1,
Prpf8, Pnlip, Rps20, Cel, Swap70, Eif3g, Clps, Tuba1b, Vasp, Ccl19, Hax1, Eif4h, Mrfap1, Naca, Stat1

Down-regulated or lower (310):
Txndc5, Il1b, Ccnl1, Cd3d, Pml, Birc3, Cst3, Cox8a, Pkib, Scand1, Ubald2, Tyrobp, Ahsp, Oaz1-ps, Chchd2l2, Svbp, Ftl2-ps, Fau, Gc, Akap12, Ptpn1, Atp5f1d, Ppa1, Junb, Ucp2,
Csf1r, Smim3, Sqstm1, Sftpc, Try5, 1200016E24RIK, Ndufa13, Mki67, Dynlt1a, Pnpo, Hebp1, Ndufa7, Igkv8-30, Pmaip1, Atrip, Ubc, Nt5c3, Tnfaip3, Ccl21a, Marchf5, Tagln, Plscr1, Naa20, Serpinb6a, H2-Eb1,
Arap2, H3f3b, Slpi, Mt1, Igkv6-25, Ubac1, Ifih1, Bnip3l, Tubb5, Marco, Ifit1, Ifit3, Rps14, Cox6a1, Apoc1, Rps16-ps2, Rsad2, Mt2, Coxfa4, Hspb1, Srgn, Cmpk2, Tal1, Jund, Mgp,
Rps27rt, Ccl3, Mx2, Gpx1, Nop53, Mrpl30, Cox5b, Socs3, Arid5a, H2-Oa, Rdh10, Crip1, BC094435, Cxcl10, Cdr2, Gch1, Cd274, Map3k8, Ccrl2, Lst1, Srrm2, Ccl4, Smpdl3a, Hsd17b8, Dock2,
Cox6b1, Igh-VJ558, Blvrb, Sub1, Plaur, Bex3, Slc25a37, H2-Ab1, Cxcl5, Uqcrh, 1200015M12Rik, Cd74, Cfp, Isg20, Dusp1, Cd5l, Stard10, Gm3579, Apoa2, Pdzk1ip1, Ifi205, H2ac23, Trim25, Pik3ap1, Creg1,
Hmbs, Marchf2, Usp25, Ndrg1, Apoe, Tmem131, Laptm5, Dusp16, Amy2a4, Sec23b, Cldn13, Hamp, Stmp1, Rhd, Uqcrb, Ccr7, Rcan1, Dusp2, Cox7a2l, Ifit2, Cox4i1, Birc5, Alb, S100a10, Litaf,
Cd14, Slfn2, Klf1, Itm2c, Parp9, Jchain, Atp5me, Ndufb7, Smox, Tmem160, Rps26, Fis1, Igkv12-46, Cirbp, Egln2, Apoa1, Bsg, Rpl28, Cd2, Myl6, Tm4sf1, Gm12481, Atp5f1e, Trim30a, Lilrb4a,
Cdkn1a, Clec4n, Oasl1, Arf5, Tor1aip1, Cdkn2d, Ppdpf, Gm13889, Ccl12, Myl12b, Wnk1, Cd53, Fech, Isca1, Pttg1, Reg2, Hpx, Ly86, Mup7, Iscu, Zup1, H2-Aa, Zfp703, Stat3, Cytip,
Gm5526, Ptpn18, S100a6, Chmp4b, Fgb, Prdx2, 3930401B19Rik, Sdc4, Snx2, Il33, Calm2, E430024C06RIK, Rbms1, Zfand5, Fpr2, Ift140, Scgb1a1, Fgg, Erdr1x, Ctrb1, Trim10, Cnp, Rpl36, Trf, Cd47,
Mmp13, Glo1, Zfp36, Lgals3, Tpst1, Ccl2, Gadd45g, Il1rn, Basp1, LOC433053, Serpina1c, MARC2, Hcst, Cxcl2, Saa1, H2-Ob, Prss1, Aqp1, Xpo7, Ndufb11, Pim1, Rplp1, Il6, Rnf149, Xist,
Dhrs11, Rpl8, Rnf19b, Trafd1, Selenop, Themis2, Lgals1, Ppp1r15a, Tmcc2, Aldh1a1, Kctd12, Daxx, Hemgn, Cmas, Atp5mf, Gabarap, Lsm4, Apoc3, Lmo2, Hmox1, Ndufa2, Dek, Ube2c, Gm7334, Atp5mj,
Tmem243, Gpx4, Sdcbp, Crlf2, Sh3bgrl3, Tiparp, Ctse, Serpina3k, Ctsl, Tspan13, Cox6c, Cxcl1, Rpsa, Ifi35, Fcna, Satb1, Iglv1, Ermap, Tubb6, Edn1, Odc1, Klf2, Id2, Atox1, Ttr,
Mx1, C1qtnf12, Ftl1, LOC100504949, Rpl24, Mgst3, LOC100503055, Gypa, Cd79a, Urod

Gene list: Dusp1 KO mouse GSE3565 sample 800
Study: GSE3565
